Organism: Homo sapiens
Source: Harmonizome dataset NIBR DRUG-seq U2OS MoA Box Gene Expression Profiles
Set type: drug perturbation
Association: gene-drug perturbation associations by differential expression of gene following drug perturbation
Measurement: gene expression by RNA-seq

Increased expression (2):
- TMEM258 (transmembrane protein 258)
- UQCRQ (ubiquinol-cytochrome c reductase complex III subunit VII)

Decreased expression (1):
- RPS7 (ribosomal protein S7)

Gene list: AA-36-YV45_1uM
Dose=1uM, 5-Nitrosalicylaldehyde, Glucose-6-phosphatase Inhibitors targeting G6PC (Novartis, 66808)
Link: https://pubchem.ncbi.nlm.nih.gov/compound/66808
